# BRD-K82432417

Organism: Homo sapiens
Source: Harmonizome dataset LINCS L1000 CMAP Chemical Perturbation Consensus Signatures
Set type: small molecule perturbation
Association: gene-small molecule associations by differential expression of gene following small molecule perturbation
Measurement: gene expression by L1000 assay

Increased expression (321):
RPS23, RPS10, IQGAP1, RPS18, RPL41, ZNF106, USP6NL, RPL7A, SEC63, TNFAIP1, AARS1, POGK, TRAPPC10, SSH1, TSPYL4, TET3, RPL23A, PITRM1, ATF7IP2, UNC119B, MBTPS1, PAIP2B, RPL21, RPL27A, TYRO3,
MYL7, RPLP0, RAB3GAP2, AP3B1, RPL31, RPS24, ATP2A2, TULP4, DST, GPATCH8, DVL3, PDIA5, ACLY, GPR107, RPL9, RPL39, ITPKB, RPS15, EHBP1, NAP1L3, CDK5R1, ELOA, HSP90AB1, BTAF1, MAN1A2,
ZBED4, RTF1, ARID3A, DOCK2, PIP4K2B, GIGYF2, GRB10, TPR, APC, CTRL, SRPK1, MAN2A1, AHCTF1, ZC3H13, RPS4X, CAPN7, CAB39, TBC1D1, ZBTB39, TDP1, ATP2B4, USP25, LRP8, NIN, BRPF1,
COBLL1, R3HDM1, GTF3C4, MYO1D, EFNA1, MAPK14, ATAT1, CAMSAP1, AFG2B, RPL32, CES1, HECA, HERC1, WDR48, GYG2, KHSRP, RNF8, FAM20B, MAP2K1, DDX24, SYNE2, EEIG1, WDR37, PLAA, CDC37L1,
LMO1, PBX2P1, DTX3, UNC13B, TRIM24, UBE3B, STK38L, RNF38, SRP14, LCP1, UPF2, SLC9A6, AASS, PDXDC1, CEP55, ZDHHC6, MIEF1, FKRP, FAM222B, KDM2A, ANKRD17, CDV3, MDN1, RANBP2, AGTPBP1,
TMEM164, RPL4, PRDM4, RXRA, CYLD, TATDN2, TADA2A, ALDH18A1, CFL1, ATAD2B, RPS14, WNT10B, TTC3, KLKB1, USP7, MYH10, RASSF2, RSU1, HIVEP1, CYB5R2, FAM168B, OR7A10, MTOR, CTSZ, EPB41L4B,
TGM2, EPM2A, ZFAND5, ZFC3H1, PALMD, AQR, QKI, AGO2, ST6GAL1, NF1, IGFALS, PLAGL2, C9orf78, SF3B4, SVIL, OSBP, OPRK1, PIK3R4, MSL3, TAC3, FBXW11, PLTP, IVNS1ABP, CHD7, TRIM27,
SLC7A6, MS4A2, TUT4, NKTR, MDFIC, SOX2, MAPRE1, PEX1, SLC35D1, SLC26A2, PLAG1, HSD17B6, SH3BP5, MYL10, RBM34, ITSN1, WRN, SLC18A2, MTARC1, NKX2-1, PHLPP1, DNAJA1, PNISR, RC3H2, PLCL2,
PURG, STX2, ITFG1, RRP1B, NEO1, ARHGEF6, CSDE1, CHST3, ENPP2, SLC9D1, MBIP, RPL37A, NTRK1, PURA, UBL3, BAHD1, SEC14L1, GBP1, QRICH1, ALDH6A1, MTM1, BUB1B, FIG4, MACROH2A2, POLR3E,
CDK12, TRIP12, WDR19, AFF1, CYTH1, PRRC2B, SMARCC1, ZBTB18, FNDC3B, CPAP, OLFML3, CCNJ, TMPRSS15, DHX29, TRAK1, TMEM43, RPL30, CYP26A1, ZC3H14, HLA-B, CCDC6, AGAP1, MAST3, INS, PIAS3,
MAP3K4, ACVR1B, GLS2, SLC6A16, ANKS1A, SYNE3, ZNF672, RAPGEFL1, ORC1, GALNT10, ASXL2, NCBP1, MYO7A, SLC18A3, ARFGEF1, IK, CNGB1, VPS26C, NDUFAF1, RPS6KA3, SRPRA, KDM1A, LTA4H, BCL2L2, CLCN6,
PCBP1, NT5C2, CPA1, STAT1, OSBPL9, TNPO2, YIF1B, B4GALT4, LINC01963, EIF4B, RALGPS1, SYNJ2, ABCF1, USP24, USP9X, ZNF609, NMRK1, CLCN1, MARK1, EXOC2, NUCLEOLIN, MGAM, SLC43A1, OSBPL11, PSME3IP1,
ECPAS, NOLC1, UBR5, GCNT1, CDH12, UNC45A, TJP2, ECHDC1, ADI1, GSTA1, MEF2A, KIFAP3, DYRK1A, CDC5L, E2F5, PABPC4, APBB3, GAL3ST4, ERC2, SLC22A1, MED20

Decreased expression (373):
NME1, FAM76A, MMP27, MRPL12, OGFOD3, ARPC1B, GRM6, CBX8, CENPX, AIPL1, TAS2R13, LINC00652, CCR8, LINC00588, FAABTP, GPS1, TCP10L, WSB1, TRMU, PROCR, SDC1, TSPAN9, P3H4, OXLD1, NME6,
MFSD11, BICDL1, ABI3BP, SLC25A30, SLC25A6, GRM4, LGALS13, ZBTB44, ZMAT5, RAB8A, TSPAN5, CCDC30, ZNF205-AS1, MPG, ZNF226, ASPSCR1, MZT2A, CHD2, TECTA, SNRPN, GRM1, KRT31, ZNHIT1, SLC35F6, PYCR1,
H1-0, ARF5, HFE, OR7E24, S1PR4, PPFIBP1, SLC5A4, RHBG, ELOVL1, FRMPD4, NPY6RP, LPAR1, KIRREL1, DUSP21, FGF20, F2RL3, GRM7, KIF25, PKD1L1-AS1, CTDSPL, IFNA14, MRPS15, LATS1, KLHL28, PXMP2,
CPNE1, NELFB, ECI1, GSS, WRNIP1, CSN3, RALY, PHC3, GRIA3, CLCN5, ARHGAP21, LY6E, HSPBP1, MAGOHB, HAUS7, KRABD4, TBC1D29P, PRR14L, KLHL29, ARFGAP3, TFDP3, ASIC1, PTK6, NDUFC1, ZP2,
NFYC, ARL6IP4, CFAP69, CYP2U1, TMEM106C, RAB40B, INPP5B, ULBP1, ZNF221, LAMC3, EN2, PPP4C, STAMBP, CXCL5, TMEM63A, MC2R, NDUFA9, CBX3, PRKG1, COPS6, AGBL5, HEMK2, ATOX1, U2AF2, HGS,
VPS11, ZFP30, FBXW12, LRRC37A3, MAGEB2, ZIC4, TRAPPC3, TAOK1, EVA1B, GNG10, NPY2R, ZNF440, MBTD1, TMCO1, IFT46, UQCR10, NPIPB3, TRIM9, ZFP2, CA1, H2AC13, TRIM31, APRT, CNTFR, POLR1D,
SCIN, UCKL1, TAAR5, PPIE, GYPC, OLA1, KCNJ3, NPBWR2, TEAD1, POM121L2, HTR1A, PRPF19, EYA1, OPHN1, CNGB3, BOLA1, DTYMK, RHBDD3, PYHIN1, TIPRL, ZNF362, SPTB, EGLN3, ABHD17A, PGLS,
UBXN6, LACTB2, CIRBP, IFNA4, SEC14L3, PPP1R9A, ACVRL1, EXO5, CUL5, H1-10, TEX13B, COL8A2, GP5, TWF2, GTF2H3, EMC9, H2AC25, CNR2, VDAC3, GNG13, CROCCP3, MPST, LDLRAD4, POLD2, PSG1,
NUP43, SNRPF, SUMO4, MYDGF, SNRPA1, MRTO4, PYROXD1, PTGS2, RUSF1, PDCD6, PRPS1L1, CCZ1B, NMU, NTAQ1, TWIST1, SHOX2, MAB21L1, SH2D3C, TMEM106B, CXCL3, PPCS, CACNB2, H2AX, B3GALT5, TRPC3,
ANXA7, VEZT, CRYBB2P1, SLC16A8, DDX4, TMBIM4, TPD52L2, SRD5A3, HEMK1, TMEM51, GAGE1, ELP5, RSRC1, KRAS, NDUFB11, POM121L9P, IRX4, GPR18, UROD, PSMD13, IFNA1, BBS10, P4HB, ZNF160, SYTL2,
PCDH12, GINS1, SLC2A4RG, CNTN5, EBNA1BP2, CYB561D2, SMIM14, FBXW10B, MRPL40, S100A13, GLB1L, ZNF701, NRIP2, OR1A1, MATCAP2, THG1L, LIMS3, FOXI1, ETNK1, KRT33A, NBEA, BSPRY, ACKR4, HTR1B, COMMD4,
OR7C2, PAFAH2, SLC25A11, RELN, BCL7C, CRLF2, MRPS11, INSL6, TAS2R4, POLR1B, MRPL58, ELP6, SCAND1, ATP5F1E, FAM90A1, EMID1, PREX2, IL1A, DYM, SPTLC3, AUP1, KCNK7, DIPK2B, RWDD2B, QTGAL,
EFNA2, IFNA10, FAM86C1P, ARMC7, SNRPD1, ING4, ATP5PO, SECTM1, GABRA1, HS3ST3B1, RNF43, ASMTL-AS1, OGDH, LGALS1, TUBB6, EXPH5, UNC5C, TK1, ZNF3, TYMS, ABHD11, CTDSP1, MMP20, CHRNG, KLHL22,
WSCD2, SPI1, GRM5, GABRA6, NRN1, FBXO4, SNRPE, SERTAD3, HNRNPH1, TUBB4A, OPRPN, CDR1, ERCC1, CFAP68, YIPF2, IL37, PCDH11X, DCHS2, DIP2A, SRI, CACNB4, SLC25A10, DPM3, RHOC, PRLR,
COX8A, ADGRV1, IFNB1, COL9A2, TMEM50A, C5AR2, CARS2, RAB31, KCNA1, BBS4, ADGRE2, INCENP, REX1BD, WDR70, RPS25, HAUS2, ATP5MG, SUB1, PTK7, PPP1R37, CDKN3, TSKS, TNFSF14
